MGS1144 Murine EDL muscle myotonic dystrophy HSALR model v WT GSE24920
Mus musculus, Enrichr library SysMyo Muscle Gene Sets

Study: GSE24920
Set type: genes differentially expressed in disease samples or models against controls
Resource: http://sys-myo.rhcloud.com/

Down-regulated or lower (105):
- Homer1 (homer scaffolding protein 1)
- Crcp (calcitonin gene-related peptide-receptor component protein)
- Itga4 (integrin alpha 4)
- Cdh4 (cadherin 4)
- Tpx2 (TPX2, microtubule-associated)
- Aldh1l2 (aldehyde dehydrogenase 1 family, member L2)
- Rasd2 (RASD family, member 2)
- Prkab2 (protein kinase, AMP-activated, beta 2 non-catalytic subunit)
- Strbp (spermatid perinuclear RNA binding protein)
- Me1 (malic enzyme 1, NADP(+)-dependent, cytosolic)
- Eloc (elongin C)
- Il12a (interleukin 12a)
- Grb10 (growth factor receptor bound protein 10)
- Wnt4 (WNT family member 4)
- Camk2a (calcium/calmodulin-dependent protein kinase II alpha)
- Ndufaf6 (NADH:ubiquinone oxidoreductase complex assembly factor 6)
- Rhobtb2 (Rho-related BTB domain containing 2)
- Myo10 (myosin X)
- Ankrd44 (ankyrin repeat domain 44)
- Ampd1 (adenosine monophosphate deaminase 1)
- 2310065F04Rik (RIKEN cDNA 2310065F04 gene)
- 1700001O22Rik (RIKEN cDNA 1700001O22 gene)
- Acvr2a (activin receptor IIA)
- Pitx2 (paired-like homeodomain transcription factor 2)
- Cdk19 (cyclin dependent kinase 19)
- Pycr1 (pyrroline-5-carboxylate reductase 1)
- Slc37a4 (solute carrier family 37 (glucose-6-phosphate transporter), member 4)
- Kcnab1 (potassium voltage-gated channel, shaker-related subfamily, beta member 1)
- Mrln (myoregulin)
- Vps37a (vacuolar protein sorting 37A)
- Trnp1 (TMF1-regulated nuclear protein 1)
- Mtap (methylthioadenosine phosphorylase)
- Stoml2 (stomatin (Epb7.2)-like 2)
- Slc43a1 (solute carrier family 43, member 1)
- Epha7 (Eph receptor A7)
- Atp8a1 (ATPase phospholipid transporting 8A1)
- Efcab6 (EF-hand calcium binding domain 6)
- Gpd1 (glycerol-3-phosphate dehydrogenase 1 (soluble))
- Cmtm7 (CKLF-like MARVEL transmembrane domain containing 7)
- Prkag3 (protein kinase, AMP-activated, gamma 3 non-catalytic subunit)
- Lmbr1 (limb region 1)
- Tmcc1 (transmembrane and coiled coil domains 1)
- Igfbp5 (insulin-like growth factor binding protein 5)
- Adamtsl1 (ADAMTS-like 1)
- Ak4 (adenylate kinase 4)
- Rbfox1 (RNA binding protein, fox-1 homolog (C. elegans) 1)
- Plekhb1 (pleckstrin homology domain containing B1)
- Shisa2 (shisa family member 2)
- Ddit4l (DNA-damage-inducible transcript 4-like)
- Hjv (hemojuvelin BMP co-receptor)
- Plcd4 (phospholipase C, delta 4)
- Tubd1 (tubulin, delta 1)
- Reep1 (receptor accessory protein 1)
- Ca11 (carbonic anhydrase 11)
- Ppp1r1a (protein phosphatase 1, regulatory inhibitor subunit 1A)
- Slc45a4 (solute carrier family 45, member 4)
- Dkk3 (dickkopf WNT signaling pathway inhibitor 3)
- Arl3 (ADP-ribosylation factor-like 3)
- Rfesd (Rieske (Fe-S) domain containing)
- Lingo3 (leucine rich repeat and Ig domain containing 3)
- Atxn2 (ataxin 2)
- Psph (phosphoserine phosphatase)
- C2cd2 (C2 calcium-dependent domain containing 2)
- Pdlim7 (PDZ and LIM domain 7)
- Ide (insulin degrading enzyme)
- Cpeb1 (cytoplasmic polyadenylation element binding protein 1)
- 2010204K13Rik (RIKEN cDNA 2010204K13 gene)
- Isoc1 (isochorismatase domain containing 1)
- Zfhx3 (zinc finger homeobox 3)
- Smox (spermine oxidase)
- Casp12 (caspase 12)
- Slc38a4 (solute carrier family 38, member 4)
- Krt78 (keratin 78)
- Irx5 (Iroquois homeobox 5)
- Zfp467 (zinc finger protein 467)
- Crhr2 (corticotropin releasing hormone receptor 2)
- Egflam (EGF-like, fibronectin type III and laminin G domains)
- Exd1 (exonuclease 3'-5' domain containing 1)
- Mib1 (MIB E3 ubiquitin protein ligase 1)
- Lrrc20 (leucine rich repeat containing 20)
- Msrb3 (methionine sulfoxide reductase B3)
- Pla2g7 (phospholipase A2, group VII (platelet-activating factor acetylhydrolase, plasma))
- Fam78a (family with sequence similarity 78, member A)
- Dhdh (dihydrodiol dehydrogenase)
- Auts2 (autism susceptibility candidate 2)
- Zcchc24 (zinc finger, CCHC domain containing 24)
- Pmf1 (polyamine-modulated factor 1)
- Ociad2 (OCIA domain containing 2)
- Gdap1 (ganglioside-induced differentiation-associated-protein 1)
- Casq1 (calsequestrin 1)
- Aga (aspartylglucosaminidase)
- Psap (prosaposin)
- Rps6kc1 (ribosomal protein S6 kinase C1)
- Ntmt2 (N-terminal Xaa-Pro-Lys N-methyltransferase 2)
- Sms (spermine synthase)
- Cdkn1c (cyclin dependent kinase inhibitor 1C)
- Slc60a1 (solute carrier family 60 member 1)
- Kcng4 (potassium voltage-gated channel, subfamily G, member 4)
- Obscn (obscurin, cytoskeletal calmodulin and titin-interacting RhoGEF)
- Pnck (pregnancy upregulated non-ubiquitously expressed CaM kinase)
- Grem2 (gremlin 2, DAN family BMP antagonist)
- Pomk (protein-O-mannose kinase)
- G3bp1 (G3BP stress granule assembly factor 1)
- Maf (MAF bZIP transcription factor)
- Pgm2l1 (phosphoglucomutase 2-like 1)
